Organism: Homo sapiens
Source: Harmonizome dataset LINCS L1000 CMAP CRISPR Knockout Consensus Signatures
Set type: gene perturbation
Association: gene-gene associations by differential expression of gene A following perturbation of gene B
Measurement: gene expression by L1000 assay

Increased expression (250):
GAPDH, HS2ST1, POLE2, RPS5, NTS, TMEM14A, OIP5, DLGAP5, IMPA2, HPGD, COMMD8, LSM5, DCK, SPC25, CA2, RPA3, KIF20A, HBD, NRGN, TMEM14B, HADHA, MDFIC, SLC6A8, MAD2L1, BIRC5,
SKAP2, SKIC8, INSIG1, CCNA2, LARS1, MCOLN1, NUSAP1, CCNB2, FABP5, AURKB, AKAP7, KLRB1, VCAM1, MBOAT7, CLCA1, FGFR3, CEBPA, PSMD10, NUDT21, NEK2, SRC, TCEA1, SDHAF3, GUCY2C, MYBL2,
COPS4, CDKN3, LSM2, SPINK5, ITGB3BP, LMNB1, ZDHHC6, TMEM158, NUP37, UGT2A3, RBM3, MPO, HOXB7, SUB1, TPI1, NQO2, PRKD3, PRIM1, CDK1, SELENOF, EAF2, CPOX, SNCA, PRKACB, PTTG1,
CEACAM5, HPF1, COMMD10, KYAT3, NMU, SLC27A2, KRT20, PPA2, ABHD10, SERPINB9, ACADM, HMMR, NDUFB6, SUMO3, ANP32E, NAT1, CSRP3, GEMIN2, KIF15, TSPAN6, AHSP, NR5A2, ASF1B, SRGN, RPP40,
TXNDC9, COQ2, GSTO1, HERPUD1, TMX1, MRPL19, MMP12, RAD51AP1, NT5DC2, CDCA3, TRMT2B, VPS26C, WDR7, LACTB2, CPA3, MRPL39, PSPH, GIPC2, MYBL1, HOXB6, DCXR, DHRS11, ITGAE, MCM6, RUVBL1,
TMEM38B, ATP5F1C, LAGE3, SPINT2, YEATS4, PXMP2, ENO1, REG1B, FAM162A, DSCC1, STMN1, SLC4A1, DNASE1L3, CNOT8, CDC7, TDP1, KIF18B, MTERF3, SKP1, NEIL3, PLPBP, CD200, RNASEH2A, CYP11A1, SNRPG,
TFDP1, SLC35A5, PRDX4, GSTA1, CPB1, PCTP, HLTF, RHOA, ASH2L, TPRKB, ACTL6A, MSH2, SLC47A1, DCUN1D4, RAD51, LSM1, CKS1B, LIG1, RPL10A, DLEU1, NTAQ1, DNMT3B, CXADR, NLRP2, KIF11,
CDCA4, ALPL, PARPBP, E2F8, ASF1A, SRP72, SULT1B1, GBA3, CD48, PEX2, APIP, MS4A1, HSD3B2, EEF1E1, FBXO5, KIF4A, ZNF226, VBP1, ITK, HIKESHI, GINS1, RNGTT, KRT1, B3GNT1, EXTL2,
WFDC1, SPINK2, GLO1, RMI1, ACAT2, SLC2A4RG, NDUFB5, MSMO1, BTNL8, UBE2N, SLC16A1, SLC22A4, ATP6V1D, BUB1, IGFBP2, SEPHS1, SORL1, NPR3, MAP7, HDAC3, CD9, LAPTM4B, UGT2B17, ELOVL6, NDC80,
RPS17, HOPX, MRPL13, PPBP, RPL39L, ZCCHC10, RWDD3, IL10RB, RRS1, CLC, CRIP2, CHKB, SAR1B, ATF1, HMBS, NPTX2, HOXB5, HBB, H2AZ1, ERLIN2, HMGB3, LEFTY1, SIRT3, LGALS1, PDCD10

Decreased expression (250):
HSPA1A, CFB, GNAS, HMOX1, FIS1, AZGP1, PEG10, GPRC5A, IFI27, CRYAB, GPX3, HSPB8, CDKN1A, PLK2, MX1, ASS1, SSBP2, MVP, AKR1C2, TENT5A, IFIT1, IRS1, IFI44L, HLA-DQA1, NUPR1,
RND3, IER5, IRS2, EGR1, PLAAT3, ABAT, ADCY9, TGFBI, STC1, COL9A2, LGALS3BP, CXCL8, CSRP2, GPNMB, OPHN1, AMDHD2, BTG2, AK1, CCL20, SLC38A1, TNFRSF10B, RUNX1T1, UCP2, ATF3, CHI3L1,
MXRA5, MYC, G0S2, ISG15, HSPA6, C3, NEAT1, HOMER1, TIPARP, IGF2R, TM9SF3, RRAGD, SAMD4A, TBC1D9, MMP7, SERPINB8, STK26, ASAP2, STOM, FLRT3, APOD, INSR, ARHGAP29, CYP4B1, AKR1C1,
AKAP12, SOBP, BAZ2A, KCNJ16, PLAAT4, COL16A1, SQSTM1, ZIC1, IL6, GADD45A, WASL, LYN, AMOTL2, KLHL41, IFIT3, PBX3, DNAJB2, C1orf56, CP, ACSL3, IGF1R, TXLNA, PARP12, APOL1, LAMA2,
UBE2L6, KYNU, SLPI, LCN2, ARPC1B, TNFAIP3, OSR2, RIN2, MGP, LIPG, OGN, CES1, SETD5, CAPN3, RHOBTB3, USP47, MET, ALDH1A3, SCPEP1, APOL2, NAV2, EFNB2, MICAL1, CNTN1, SOX11,
GSN, IRF9, TM4SF1, TNFSF10, GPRC5B, KLHL24, P4HA2, NEU1, SCGB2A1, NPC1, MAB21L1, SLC2A6, TMEM131L, INPP4B, WARS1, TNFRSF12A, CEBPB, CHPF2, MPPED2, JUNB, HSPH1, TAP1, MAF, LAMB1, IRF7,
SOX4, IFI6, MXD4, ABCC1, WDR45, MAP1LC3B, FILIP1L, PCDH9, ACSL1, POSTN, ISLR, DYNLL1, SEMA3C, VLDLR, H2BC5, LIMCH1, SFRP4, BAZ2B, SYNE1, MT1X, TTN, SLC35D1, PICALM, NFIB, RELN,
DCN, TRIB1, ALB, KANK1, CX3CR1, ADAMTS1, TUFT1, SERPINA5, RTN2, DIO1, PXDC1, RYBP, DNAJC2, CTSK, FMOD, ROBO1, THBS4, CCN2, PLXNB2, OXA1L, KLF4, MAP9, NR4A2, LIMK2, OSBPL9,
ALOX5, SERPING1, ALAS1, AFF1, GNA11, AKAP9, TNNC1, CTSL, COQ8A, WDR19, COL15A1, MAFB, GLUL, MARCHF6, KLF9, BIK, DCLK1, KDM5A, CD70, FAM107A, ZMAT3, UBA7, TFPI2, YBX3, GAREM1,
PLXDC1, CLCN7, CYP1B1, H2BC12, MBNL2, ABHD2, TNFSF13, MAP1B, ZFP36, LAMC1, SFRP1, OGA, SERPINE1, FNDC3B, MSLN, CEMIP2, FMO2, SYT17, EDNRA, KMT5B, PRRC2C, ASXL2, PMEPA1, MITF, SIDT2

Gene set: PRPS1L1
phosphoribosyl pyrophosphate synthetase 1-like 1. This intronless gene is specifically expressed in the testis, and encodes a protein that is highly homologous to the two subunits of phosphoribosylpyrophosphate synthetase encoded by human X-linked genes, PRPS1 and PRPS2. These enzymes convert pyrimidine, purine or pyridine bases to the corresponding ribonucleoside monophosphates. In vitro transcription/translation and site-directed mutagenesis studies indicate that translation of this mRNA initiates exclusively at a non-AUG (ACG) codon. [provided by RefSeq, Jul 2008] (NCBI Entrez Gene Database, 221823)
Link: https://ncbi.nlm.nih.gov/gene/221823
